Silenced gene: HCFC2
Species: Homo sapiens
Database: CM4AI KOLF21J CRISPRi Gene Perturbation Atlas, Harmonizome

Up-regulated genes (202):
CFD PRM1 NDUFA5 SH3TC1 CLDN14 PGM5 SH3TC2 TMOD2 CYP1A2 NAA25 SQOR WFIKKN1 SLC25A34 PRDM8 TAGAP CRX PKDREJ FGF18 CHRNB3 SLC15A4 C10orf90 DMRTB1 LRRK2 SYNE3 NR4A3
HCFC1 ZEB2 GJB5 MAGED4 MTNAP1 OR51I2 MAGEA2 BRD3OS EPPIN MATCAP2 ARGLU1 IL4 GSTM5 UTS2R GPRIN1 ZNF550 GAP43 HSD17B13 BLK EVA1C CACNG3 ANXA10 CETP ZNF184 PRSS3
ACER2 ANKRD33 C11orf42 CAMK2A COX5B SOAT1 BUD13 TEKT5 SPNS3 LTK COPZ2 AGXT2 NXPH3 ASB4 C17orf113 SPDYE11 CXCL13 TAS2R50 COX7A1 GPT VSIR NAPB GPR4 REPS1 TRPV3
SNX1 PLGLB2 TNFSF10 UPK3A CHST5 PSMB10 PGR CXCL2 TMEM52B F7 PEAR1 RPL41 BIVM MUC20 TH CASP4 PSKH2 CYP2J2 HSPB9 UBE3B MZB1 HBG1 KL MMP3 TCF12
NIPAL4 TRPM5 GABRQ APOA2 MS4A5 C1orf232 CCHCR1 SHLD2 C9orf152 CST1 CBLN3 IL22RA1 TDO2 LRRC46 COX10 DEFB131B CHI3L2 PNMA5 RPL3L CITED1 PCDHGA4 INCA1 KLHL41 CYP2F1 KRT81
PRSS57 CEMP1 MSH2 MAPK11 PDGFB PLN PSORS1C1 WHR1 H3-7 DMTN CCR7 S100A1 FUT6 PEAK3 SV2C SPMIP9 BCKDHA BMP3 ASIC3 RALB SPATA3 LMX1A PAX5 IL1A FLOT2
GAL3ST2 MSX2 SERTM2 CDH17 VTCN1 HBA2 UMODL1 USP26 SLC35C1 FAM167A PDP2 TEX48 WNT9B DDX53 KIRREL1 C10orf88 GPR149 KCNE1 CYP3A43 CHURC1 CCL3L3 MUC15 TPSB2 PROM2 TBC1D28
PATE2 HHLA2 TGM7 NOX3 BNC1 GRM1 PRR15L RLBP1 CCBE1 ARPP21 FANCE NIM1K LDLRAP1 JAK2 OR6V1 UGT1A6 OR5B21 CIDEA FXYD5 SIDT1 ADRB2 SMIM31 CD69 TLR4 CARD18
NFKBIZ LMNTD2
